# genistein 5280961 mouse GSE2889 sample 3605

Organism: Mus musculus
Source: Enrichr library Drug Perturbations from GEO
Set type: genes differentially expressed after treatment with a drug or compound
Resource: http://www.ncbi.nlm.nih.gov/geo/

Up-regulated or higher (307):
Mta1, Cmip, Rpl8, Itm2c, Sqstm1, Ets1, Zfp36l2, Rps6-ps4, Mmp2, Cstb, Nudt3, Abcg1, Srsf5, Scd1, Ikzf1, Actg1, Thy1, Cd3e, C1qb, C1qc, Fcgbp, Rbm3, Qrich1, Trgv3, Cxcl12,
Ctsl, Ptp4a2, H2-D1, Actb, Rps15, Trav9d-3, Gm13430, Tuba1b, Cyba, Nucleolin, Slc3a2, Sec24c, Ddx3x, Malat1, Itm2b, Tomm34, Krt18, Isg20, Hba-a2, Arpc2, Fxr2, Cfp, Man2a1, H2-K1, Enpep,
Shisa5, Cxcr4, Laptm5, Lgals9, Hnrnpu, Rpl31-ps12, Hmga1b, Psme2, Pdcd5, Gm10709, Fus, Arhgdia, Ctsz, Psmd2, Ctsc, Patz1, Ccl25, Tcf25, Bcl11b, Hnrnpa3, Supt16, Nedd4, Pdia3, Tra2b, Ap2m1,
E430024C06RIK, Rcc2, S100a11, Gm4076, Tle5, Rhob, Rps2, Polr2a, Ifi30, Coro1b, Gas6, Set, Psmb10, Abca1, Gm16374, Capns1, Alyref2, Tsc22d3, Myh9, H2-Q7, Cd4, Ctnnb1, Ptbp1, Selplg, Cfl1,
Ftl2-ps, Hsp90b1, Psmb8, Zfp36l1, Csnk1g2, Ppp4c, Arhgap45, Gpr108, Rhoa, Bptf, Cd52, Lrp10, Txnip, Fam117a, Trgv1, Pcbp2, Rpl37rt, Psmb9, Copa, Tyrobp, Ddx6, Fkbp5, Apoe, Rpl36a, Hdgf,
Sp1, Pabpn1, Fth1, Itm2a, Notch1, Naca, Pld3, Usp5, Atp5pf, Selenop, Ucp1, Prxl2b, Tap2, Wnk1, Luc7l3, H2-Eb1, 1200015M12Rik, Desi1, Prss16, Spint2, Cbr2, Rag1, Sf1, Macroh2a1, Perp,
Gm3579, Fasn, Gnai2, Slc46a2, Safb, Hmgb1, Epc1, Spop, Sp3, Prrc2a, Rpl23a, Ube2v1, Smarca4, Ngp, AW112010, Vim, Gpi1, Eif5a, Tnrc6b, Ypel3, Cd27, Mgp, Pltp, Ly6a, Vps4b,
Cbl, Gpx1, Ccl5, Apobec3, 1200016E24RIK, Rpl31-ps17, Tcf7, Birc5, Ear2, Rpl4, H2ac23, Atp1b3, Lsp1, Tpr, Kat6a, Brd2, Cst3, Ly6d, Ctsa, Selenow, Cd3g, Gpsm3, Dcn, Ccl21a, Krt8,
C1qa, Vcp, Nrip1, Sgpl1, Erdr1x, Ltb, D17H6S56E-5, Rheb, Eef1g, Pax1, Rpl41, Ddit4, Irf7, Rps29, Tcra, Lgals3bp, Atp8a1, Tmem131l, Hexb, Lifr, S100a8, C3, Xist, Snrnp70, Gm10335,
Dynlrb1, Srgn, H2-Ab1, Gatad2b, Tmem134, Ifitm3, Fabp5, B2m, Crip3, Rps23, Igkv6-23, Grn, H2-Aa, P4hb, Hnrnpl, Rac1, LOC100503055, Zmynd8, Hmgb2, Fkbp8, Eef2, Rpl39, Ero1a, Trgv4, 3930401B19Rik,
Cltc, Sat1, Ifi27l2a, Ctsb, Il2rg, LOC100044627, Numa1, Man1a, Laptm4a, Vcam1, Dnajc7, Tgfb1, GM3601, Arid1a, GM19558, Cd74, Lgals3, Slc40a1, Acadvl, Rpl7, Cd53, Stk25, Ifngr1, Mpeg1, Psap,
Lpl, Myb, Hp1bp3, Spats2, Rtn4, Itgb2, Anxa5, Sprr2a2, Gm6402, Tmbim6, Hadha, Lamp2, Pdcd4, Tbata, Ccni, Rere, Tmsb10, Myo18a, Rplp2, S100a9, Gm2710, 2700079J08Rik, Csde1, Ftl1, Bsg,
Atp5f1b, Actn1, Ctsd, 6430706D22Rik, Plac8, Pfn1, Mknk2

Down-regulated or lower (293):
Ppp2ca, Sar1b, Fen1, Cops9, LOC100503721, Uqcrc2, Chchd1, Nup160, Rap1b, Casp2, Cct2, Taf9, H2ax, Ankrd46, Rpl38, Vdac3, Slc25a3, Hspa5, Timm23, Rps12, Ube2s, Tomm5, Ndufb11, Atl2, Pcna,
Pdcd6, Hmgcs1, Gm8225, Rrm2, Hsph1, Rps11, Cnn2, 2410004B18Rik, Idi1, Mrps14, Phb2, Atp5mk, Pebp1, Capza1, Polr2j, Rps10, Phpt1, Ywhaz, Lrwd1, GM19974, Dmac1, Polr1h, Elob, Ezh2, Prim1,
Ppp1ca, Selenot, Atp6ap2, Prdx5, Wdr45b, Rpl28, Mfge8, Eif3e, Snu13, Med30, Cct5, Ubald1, Cpne1, Rpl21, Hprt1, Anxa2, Slbp, Rpl11, Rab8a, Rps7, Immp1l, Rps27l, Ndufb4, Nutf2, LOC100048552,
Gm12481, Rpl27a, Rps25, Rps24, Rpl19, AY036118, Tuba1a, Cct6a, Gsk3a, Srsf2, Crip1, Rgcc, Rgs14, Pin1, Rpsa, Cd3d, Polr2d, Sptssa, Rpl34, Trim59, Cct8, Cyrib, Tiprl, Gmfg, Pdcd10,
Nop10, Hscb, Magoh, Dntt, Akr1b1, H2az1, Cox7a2l, Banf1, Nedd8, Srsf7, Ccnb2, Tnfrsf4, Snrpe, Sdhb, Stk26, Cdk2, Cd8b1, Chtop, Nusap1, Nup37, Cnot6, Cyb5a, Oser1, Atp5f1c, Npm3-ps1,
Cntrob, Ap3s1, Snrpg, Rplp0, Eif3d, Kdm3a, Skp1, Rgs10, Pbk, Cbfb, Tcl1b3, Prdx1, Rmnd5a, Rpl17-ps9, Rpl12, Snrpc, Arpc3, Nup62, Rpl18, Rps27a, Rps9, Snrpd2, Dek, Rpl10a, Rpa3,
Ccr9, Eif4a2, Xlr4c, Lgals1, Acat2, Cdk1, Asf1b, Mbnl1, Rplp1, Cks2, Selenok, Ptprcap, Vbp1, Lamtor3, Dynll1, Hdac1, Gm10221, Gpbp1, H2az2, Selenoh, Snrnp27, Fignl1, Ldha, Prpf8, Psma2,
Anp32b, Tipin, Uqcrh, Ccnd3, Gm10269, Rps8, Psma7, Ccng2, Tfdp1, Gm6788, Mrps33, Cep20, Gm5805, Uqcrfs1, Gm9790, Fdps, Cops3, Ldhb, Rpl7a, Rpl27, Bud31, Rps3, Selenof, Polr2k, Eif1b,
Hspa8, Ywhah, Ctss, Stmn1, Gmnn, Eif1, Prc1, Hmgn1, Cdk2ap1, Cox4i1, Dock2, Npc2, Pank3, Rpl36, Dnajc8, Dnaja1, Paip2, Sft2d1, Hnrnpll, Dnajc9, Mrto4, Rpl35a, Cox6a1, Rpl3, Cse1l,
Tma7, Rack1, Lbr, Sash3, Psmb7, Tfam, Cdca7, Rps27rt, Ran, Eef1e1, Kdg4, Sin3b, Pnp, Ndufb9, Uba52, Gm5526, Atp5mj, Mad2l1, Ccna2, Atp5pd, Hspe1, Rps18-ps6, Pclaf, Rpl37a, Psmb6,
Hat1, Glcci1, Atp5mc3, Gimap1, Lrrc42, Aurka, Clic1, Cct3, Cks1b, Gm10268, Gm7334, Ociad1, Nme2, Slc38a2, Chordc1, Psmb5, Rpl14, Ostc, Thoc6, Rpl22, Sqle, Rpl14-ps1, Ets2, Hint1, Oaz1-ps,
Mrpl58, Cox7a2, LOC630855, Rpl35, Top2a, Sub1, Myl6, Sec61g, Rps16-ps2, Rpl13a, Dnajc15, Cacybp, Dut, Lsm3, Naa38, Psmc3, LOC381765, Eif3i

Study: GSE2889
